Gene list: CRCGN014_HEPG2_24H:E10
Species: Homo sapiens
Database: Harmonizome dataset Carcinogenome Chemical Perturbation Carcinogenicity Signatures
Description: hydrazine sulfate 40.0 um perturbation at 24 h in HEPG2 (Carcinogenome)
Set type: small molecule perturbation
Association: gene-small molecule perturbation associations by differential expression of gene following small molecule perturbation
Measurement: gene expression by L1000 assay

Increased expression (30):
- PPARG (peroxisome proliferator activated receptor gamma)
- CBR3 (carbonyl reductase 3)
- LCN2 (lipocalin 2)
- MAP7 (microtubule associated protein 7)
- CHN1 (chimerin 1)
- CXCR4 (C-X-C motif chemokine receptor 4)
- AMDHD2 (amidohydrolase domain containing 2)
- MYLK (myosin light chain kinase)
- PPP1R13B (protein phosphatase 1 regulatory subunit 13B)
- P4HTM (prolyl 4-hydroxylase, transmembrane)
- STK10 (serine/threonine kinase 10)
- RPL39L (ribosomal protein L39 like)
- NOTCH1 (notch receptor 1)
- XPNPEP1 (X-prolyl aminopeptidase 1)
- ABCC5 (ATP binding cassette subfamily C member 5)
- MMP1 (matrix metallopeptidase 1)
- KDM5A (lysine demethylase 5A)
- IKZF1 (IKAROS family zinc finger 1)
- SKIC8 (SKI8 subunit of superkiller complex)
- GPER1 (G protein-coupled estrogen receptor 1)
- VGLL4 (vestigial like family member 4)
- CD40 (CD40 molecule)
- HDGFL3 (HDGF like 3)
- PEX11A (peroxisomal biogenesis factor 11 alpha)
- HLA-DRA (major histocompatibility complex, class II, DR alpha)
- EPHB2 (EPH receptor B2)
- CYB561 (cytochrome b561)
- SATB1 (SATB homeobox 1)
- RXYLT1 (ribitol xylosyltransferase 1)
- CCNF (cyclin F)

Decreased expression (34):
IARS2, CD320, TLCD3A, DNAJA3, SLC7A5, GADD45A, ABCB6, CDC20, TRIB3, OXA1L, THAP11, ST6GALNAC2, CNDP2, ARID5B, RAI14, DSG2, TSPAN4, ZMIZ1, ITGB1BP1, FAIM, EIF5, ACAA1, CHMP4B, ABCF1, PUS3,
HSPA1L, PLA1A, AMIGO2, PRPF4, ZNF280A, FGFR4, ADIPOR1, DDX3Y, MMP24-AS1-EDEM2
